# GSE166315_2_v_4_docetaxel_mouse

Organism: Mus musculus (genes given as human orthologs)
Source: Harmonizome dataset RummaGEO Drug Perturbation Signatures
Set type: drug perturbation
Association: gene-drug perturbation associations by differential expression of gene following drug perturbation
Measurement: gene expression by RNA-seq

signaling mutant rescued integrin î²3 kockout pymt bo1 cells treated dmso rep [b3ko db3 strain background c57bl/6 murine breast cancer (luminal b like) {beta}3 knockout retroviral rescue deficient construct (îx94î²3) 24hr vs empty vector rescued integrin î²3 kockout pymt bo1 cells treated dtx rep [b3ko strain background c57bl/6 murine breast cancer (luminal b like) {beta}3 knockout retroviral rescue (pmx) 10nm docetaxel 24hr (RummaGEO, )

Increased expression (383):
THBS1, PMEPA1, SLC29A3, ZBTB20, DTNA, GREB1, CHIT1, NOCT, CTSD, PCDH17, NCEH1, AGT, MXD1, LRIG2, SLC40A1, SLC43A2, SEMA6C, SOX4, PARD3B, INKA2, EEIG2, MEGF10, PARP11, OAS3, LRRC75B,
PMAIP1, BMPR2, PIK3IP1, RBMS3, PSRC1, MGST1, TAS2R3, NGFR, IRF7, CD80, SLC29A4, PGPEP1, KIDINS220, TTYH2, NBL1, B4GALT1, PGAP1, KDM5B, NIPAL3, CPEB4, BCL2L11, SELP, CAPS2, HELZ2, MIMS2,
TAP1, PLXNA1, RNF213, CDK19, ERICH3, AOX1, SAMD12, MMP28, PCDHGC3, AFF2, NDRG4, ATOSA, SLIT2, PERP, EXOC4, ROBO3, FBXL20, SEC14L5, GOLGB1, TSPAN7, TGM5, EPHA6, MXD4, S100B, SHROOM2,
PIK3R3, YPEL1, ABHD2, CPE, SRGAP1, FN1, HYAL1, DMTF1, AFF1, SAMD9L, DENND2C, GRM4, RNASE4, SEMA5A, NPC1, RASGEF1A, PLAG1, IGF2BP1, RGS2, GAB2, FNDC10, JMJD1C, RIGI, CELF5, KMT2E,
PIP5K1B, IRF9, IL17RD, TMEM140, ATF3, SH3RF3, TP53INP2, VSIR, REPS2, ZKSCAN1, SESN2, KRT15, DSTYK, SFT2D2, DOCK10, DNAAF9, GPRC5B, MYO1E, MEIOSIN, IQCN, DIO2, MUC19, THSD4, CD109, PAQR8,
BMF, GRIK2, SLC4A11, SMTNL1, PLCH2, LINC02560, ITM2B, SLC26A2, EIF2AK2, FNIP2, TCP11L2, PDZD7, CASTOR2, MPPE1, TRIM21, ITGA2, PBX1, MOSPD1, ZNF704, RTP4, ASAP1, TXNIP, SLC15A3, CHDH, SCARB2,
MX1, ZAN, SERINC5, METTL27, KLHL24, ASS1, SNN, LHFPL2, FRRS1, SCNN1B, ZMAT3, TTC28, SLC35E3, AK3, CNNM2, KIF26B, KMT2C, TULP4, ZFYVE1, ARNT2, TUBA1A, NBR1, ACOX3, FSTL4, PLEKHM3,
LRP1, APLP2, ESYT3, NBEAL1, CCNG1, DUSP16, ARHGEF3, DNM3, MDM2, TGM3, KIAA0040, GPRIN3, RB1CC1, SYT4, YPEL3, ZAR1, NECTIN4, RNASEL, CTSO, TXNDC16, VPREB1, SUSD6, RESF1, EFHB, F13A1,
P2RX7, NOTCH1, ANTXR1, SP100, DYRK1B, ISG15, NLRP10, ALDH1L1, TLR3, PLEKHM1, NAV2, GAA, WNT9A, CALCOCO1, MFSD6, ADAR, FOXN3, XDH, RGS12, DHX58, CREBRF, AEBP1, MARCHF4, ABCA1, CHD6,
WDR7, USP18, TGFB3, GFRA1, GRN, CYP4V2, HEG1, ATP1A1, ACAD10, PARP14, TP73, STON2, PLK2, ARAP2, THSD7A, ADGRF4, N4BP2L1, TCN2, ENDOU, PIERCE1, KLF3, FAT1, DBN1, ERCC5, IL7,
EDA2R, ADAMTS4, KLF9, STARD9, CILK1, SLC2A9, TP53INP1, ASAP3, SERPINE2, TUBB6, CBLB, PCDH18, IRS4, ANO3, STAT2, EVPL, FOXO3, PPARGC1A, RBM44, NEO1, ZFAND2A, RNF128, RNF169, MANBA, TPP1,
XAF1, CXCR4, BTG2, PARP9, DPYD, P2RX6, CREB3L2, CMPK2, NLRC5, RIN2, NAV1, GPR146, HBP1, DTX4, TUBB4B, SYT13, RALGDS, CDH15, CD1D, ATP13A4, SIK1, MEF2C, CP, ATG12, EFCAB6,
ATG9B, CEMIP, GDPD5, BATF2, ITGB8, MAF, FAM114A1, HECA, DOCK4, PDE5A, LPIN1, TANC2, NREP, PROS1, SCML4, TSSK3, RNF152, DGKA, VTCN1, VDR, GPHA2, JAG1, IFIH1, FNIP1, SYT17,
SYT1, TUBB3, TOR3A, GDPD2, PRRG4, PRSS23, ST6GAL1, TNFRSF11B, CPD, ANKRD7, PDCD4, LGALS9, EPHX1, LIPA, PPEF1, SULF2, GAS7, TRIM7, TCTN2, YPEL2, GADD45A, ATOH8, SESN3, NRIP1, LGALS3BP,
ERBIN, BCAS3, SORL1, DTX3L, CERK, KDM7A, HID1, GM2A, MASP1, IGSF11, GPNMB, TNR, CCPG1, CIBAR2, TBC1D8, RSAD2, PRXL2C, COL4A6, TTBK2, PLXDC1, DOP1B, KCNE5, FBXO32, LTB4R, DLGAP2,
MYLIP, TGFBI, UGGT1, TIMP3, PCDH7, CDKN1A, STAT1, CISH

Decreased expression (399):
AARS1, ABCF2, ACTL6A, ADAMTS8, AFAP1L2, AHCY, AHSA1, AK2, AK4, AK5, AKT1, ALYREF, ANAPC15, AP1S1, APCDD1, APLN, APRT, ARHGAP19, ARHGDIA, ARHGDIB, ATF4, ATIC, AUNIP, AURKB, AZIN1,
BANF1, BCAT1, BEX3, BIN1, BOK, BOP1, BYSL, C1QBP, C8orf76, CALR, CARS1, CCN1, CCND3, CCNE1, CCT7, CDC25A, CDC45, CDC6, CDCA7, CDCA7L, CDK2, CDSN, CDT1, CENPM, CENPS,
CFL1, CHAC1, CHAF1A, CHAF1B, CHTF18, CISD1, CLSPN, COL8A1, COPS7A, COQ2, CRELD2, CSTF2, CTPS1, CTU2, CYP26B1, DCAF15, DCTPP1, DDX11, DDX18, DDX27, DDX56, DEK, DHCR24, DHODH, DHRS13,
DHRS7B, DNA2, DNMT1, DNPH1, DOK1, DONSON, DRAP1, DTYMK, DUSP5, DUSP9, DUT, E2F1, EBNA1BP2, EEF1D, EEF1G, EFHD2, EGR1, EHD1, EHD2, EIF5A, EIF6, EMC6, EMG1, ENKD1, ENO3,
ENTPD6, EXOSC2, EXOSC7, EZR, F2RL1, FADS2, FADS3, FANCA, FARSA, FASTKD4, FDPS, FDXR, FEN1, FHL3, FKBP11, FKBP4, FPGS, FYB1, GADD45GIP1, GALE, GALK1, GAPDH, GARS1, GCAT, GEMIN6,
GET4, GFRA2, GJB3, GMNN, GRHPR, GRWD1, GUK1, H1-2, H1-4, H1-5, H2AC19, H2AC20, H2AC4, H2AX, H2AZ1, H3C1, H3C13, HAUS4, HAUS5, HAUS7, HDAC10, HEATR3, HHIP, HIRIP3, HMGA1,
HMGB1, HMGB2, HMGN1, HNRNPAB, HSP90AA1, HSP90AB1, HSPA4, HSPA5, HSPD1, HTRA2, IER2, IFRD1, IFRD2, INPP4B, ISY1, ITGA3, ITGA7, ITGB3, JDP2, KLF16, KLF2, KLHDC8A, KMT5A, KPNB1, KRT18,
KRT80, LAGE3, LBH, LDHA, LDLR, LIG1, LMNB1, LMNB2, LOXL3, LRRC59, LSM3, LSS, LYAR, MAPK12, MARS1, MBD3, MCM10, MCM2, MCM3, MCM4, MCM5, MCM7, MDC1, MIS18A, MMS22L,
MOGS, MRM3, MRPL12, MRPL18, MRPL28, MRPL57, MRPS34, MRPS7, MRTO4, MSH6, MTHFD1, MTHFD1L, MVK, MYBBP1A, MYBL2, MYG1, N4BP3, NAA10, NAA50, NANS, NASP, NCAPH2, NCLN, NEFL, NELFE,
NHP2, NLE1, NMRAL1, NOC2L, NOLC1, NOP16, NOP2, NOP56, NPM3, NRARP, NRM, NSUN2, NUDC, NUP107, NUP85, NXPH3, ODC1, OSBPL6, OTULIN, PALS2, PARP1, PCK2, PCLAF, PDLIM2, PDXP,
PELP1, PFAS, PFDN6, PFKL, PGP, PHB2, PHF5A, PHGDH, PIN1, PKM, PKMYT1, PLAUR, PMF1, PMVK, POLA2, POLD1, POLE4, POLR2E, POLR3G, PPAN, PPIF, PPIL1, PPM1G, PPP1R14B, PRKAR2B,
PRMT5, PRPF31, PSAT1, PSMB5, PSMB6, PSMC3, PSMD3, PSPH, PTGES3, PTRH2, PWWP3A, PYCR2, RAD51AP1, RALY, RANBP1, RANGAP1, RBBP7, RCC1, RECQL4, RMI2, RNASEH2A, RNF126, RNPS1, RPA1, RPA2,
RPIA, RPL12, RPL3, RPL8, RPS2, RPS6KA4, RRAS2, RRM2, RRP12, RRP1B, RRP9, RUVBL2, SAE1, SAMD1, SDF2L1, SELENOH, SERBP1, SET, SHMT1, SHMT2, SIAH2, SIPA1, SKP2, SLBP, SLC1A5,
SLC25A10, SLC25A29, SLC25A33, SLC52A2, SLC7A5, SMCO4, SNRPA1, SNRPB, SNRPC, SOCS1, SPARC, SPATA18, SPC24, SPIRE2, SPOUT1, SRM, SRRT, SRSF1, SRSF2, SSNA1, SSRP1, STOML2, SUPT16H, SUSD1, TARS1,
TCF19, TCOF1, TEDC1, THOC3, THOP1, TIGIT, TIMELESS, TIMM13, TIMM8A, TINAGL1, TINF2, TIPIN, TK1, TMEM238, TMPO, TMT1B, TNC, TNFSF9, TOMM22, TOMM40, TONSL, TPI1, TRMT2A, TRMT61A, TSEN34,
TTC7A, TTLL12, U2AF1, U2AF2, UBE2M, UBE2S, UCK2, UHRF1, UMPS, UNG, USP1, VARS1, VTI1B, WDR18, WDR4, WDR46, WDR74, WDR76, XRCC6, YARS1, YBX3, YRDC, ZNF367, ZWINT

Study: GSE166315
Link: https://rummageo.com/term-search?q=GSE166315
